Set: CPC012 NPC 24H-BRD-K61717269-10.0
Species: Homo sapiens
Database: Enrichr library LINCS L1000 Chem Pert
Set type: genes differentially expressed after treatment with a drug or compound
Resource: https://clue.io/

Up-regulated or higher (136):
- HCG4B (HLA complex group 4B)
- EIF4EBP1 (eukaryotic translation initiation factor 4E binding protein 1)
- GHR (growth hormone receptor)
- RHOV (ras homolog family member V)
- CLTA (clathrin light chain A)
- CCL25 (C-C motif chemokine ligand 25)
- EIF3M (eukaryotic translation initiation factor 3 subunit M)
- ABHD2 (abhydrolase domain containing 2, acylglycerol lipase)
- SORBS3 (sorbin and SH3 domain containing 3)
- TKFC (triokinase and FMN cyclase)
- UBQLN2 (ubiquilin 2)
- DYNLT1 (dynein light chain Tctex-type 1)
- SIRT3 (sirtuin 3)
- AHSP (alpha hemoglobin stabilizing protein)
- CTBP2 (C-terminal binding protein 2)
- FCGR3B (Fc gamma receptor IIIb)
- IQGAP1 (IQ motif containing GTPase activating protein 1)
- SMC1A (structural maintenance of chromosomes 1A)
- ZC3H7B (zinc finger CCCH-type containing 7B)
- SUGCT (succinyl-CoA:glutarate-CoA transferase)
- CKB (creatine kinase B)
- AKT1 (AKT serine/threonine kinase 1)
- SLC5A6 (solute carrier family 5 member 6)
- EDAR (ectodysplasin A receptor)
- EPS8L2 (EPS8 signaling adaptor L2)
- ATP11A (ATPase phospholipid transporting 11A)
- ATP11B (ATPase phospholipid transporting 11B (putative))
- AURKA (aurora kinase A)
- CCR9 (C-C motif chemokine receptor 9)
- EIF1AX (eukaryotic translation initiation factor 1A X-linked)
- CFH (complement factor H)
- FOXG1 (forkhead box G1)
- C19orf53 (chromosome 19 open reading frame 53)
- BLVRB (biliverdin reductase B)
- FAIM (Fas apoptotic inhibitory molecule)
- CTNNA1 (catenin alpha 1)
- ADH5 (alcohol dehydrogenase 5 (class III), chi polypeptide)
- CTDSPL (CTD small phosphatase like)
- MOCS2 (molybdenum cofactor synthesis 2)
- CD300A (CD300a molecule)
- COPS3 (COP9 signalosome subunit 3)
- EGR1 (early growth response 1)
- ASAP3 (ArfGAP with SH3 domain, ankyrin repeat and PH domain 3)
- SQOR (sulfide quinone oxidoreductase)
- IL6ST (interleukin 6 cytokine family signal transducer)
- APC2 (APC regulator of Wnt signaling pathway 2)
- GNL3L (G protein nucleolar 3 like)
- ABCF2 (ATP binding cassette subfamily F member 2)
- CYLD (CYLD lysine 63 deubiquitinase)
- ABCD3 (ATP binding cassette subfamily D member 3)
- DCK (deoxycytidine kinase)
- APC (APC regulator of Wnt signaling pathway)
- HSPA1A (heat shock protein family A (Hsp70) member 1A)
- RPP38 (ribonuclease P/MRP subunit p38)
- CLDN7 (claudin 7)
- PLCE1 (phospholipase C epsilon 1)
- PDGFRL (platelet derived growth factor receptor like)
- DCT (dopachrome tautomerase)
- ARHGEF3 (Rho guanine nucleotide exchange factor 3)
- STIMATE (STIM activating enhancer)
- CREB1 (cAMP responsive element binding protein 1)
- MRPL12 (mitochondrial ribosomal protein L12)
- CASC3 (CASC3 exon junction complex subunit)
- CDKN2D (cyclin dependent kinase inhibitor 2D)
- PPARG (peroxisome proliferator activated receptor gamma)
- GRIN2D (glutamate ionotropic receptor NMDA type subunit 2D)
- ITGAV (integrin subunit alpha V)
- FLJ42627 (uncharacterized LOC645644)
- EOLA1 (endothelium and lymphocyte associated ASCH domain 1)
- JPT2 (Jupiter microtubule associated homolog 2)
- GP6 (glycoprotein VI platelet)
- MBNL2 (muscleblind like splicing regulator 2)
- FIS1 (fission, mitochondrial 1)
- MPC2 (mitochondrial pyruvate carrier 2)
- FCER1G (Fc epsilon receptor Ig)
- ABCA4 (ATP binding cassette subfamily A member 4)
- CIB2 (calcium and integrin binding family member 2)
- GTF2H3 (general transcription factor IIH subunit 3)
- BACE1 (beta-secretase 1)
- CDC45 (cell division cycle 45)
- BIRC2 (baculoviral IAP repeat containing 2)
- CIZ1 (CDKN1A interacting zinc finger protein 1)
- SLC2A6 (solute carrier family 2 member 6)
- F13B (coagulation factor XIII B chain)
- EIF4EBP2 (eukaryotic translation initiation factor 4E binding protein 2)
- GADD45B (growth arrest and DNA damage inducible beta)
- SH3BP5 (SH3 domain binding protein 5)
- ADCYAP1 (adenylate cyclase activating polypeptide 1)
- COL4A6 (collagen type IV alpha 6 chain)
- DNAJC22 (DnaJ heat shock protein family (Hsp40) member C22)
- CTLA4 (cytotoxic T-lymphocyte associated protein 4)
- CAPG (capping actin protein, gelsolin like)
- RNMT (RNA guanine-7 methyltransferase)
- KRT8P12 (keratin 8 pseudogene 12)
- FGF5 (fibroblast growth factor 5)
- ZNF589 (zinc finger protein 589)
- SMYD3 (SET and MYND domain containing 3)
- PSMB8 (proteasome 20S subunit beta 8)
- DOCK2 (dedicator of cytokinesis 2)
- CRAT (carnitine O-acetyltransferase)
- PAX4 (paired box 4)
- CRADD (CARD and death domain containing adaptor protein)
- BBIP1 (BBSome interacting protein 1)
- CEP164 (centrosomal protein 164)
- GYPA (glycophorin A (MNS blood group))
- EDDM3B (epididymal protein 3B)
- ARHGAP22 (Rho GTPase activating protein 22)
- HLF (HLF transcription factor, PAR bZIP family member)
- CDC40 (cell division cycle 40)
- ADAP2 (ArfGAP with dual PH domains 2)
- DPM2 (dolichyl-phosphate mannosyltransferase subunit 2, regulatory)
- ACVR1 (activin A receptor type 1)
- AP3D1 (adaptor related protein complex 3 subunit delta 1)
- KCNJ3 (potassium inwardly rectifying channel subfamily J member 3)
- ARHGAP19 (Rho GTPase activating protein 19)
- GRN (granulin precursor)
- AASS (aminoadipate-semialdehyde synthase)
- CACNG4 (calcium voltage-gated channel auxiliary subunit gamma 4)
- CEP85 (centrosomal protein 85)
- PPP1R17 (protein phosphatase 1 regulatory subunit 17)
- ERAL1 (Era like 12S mitochondrial rRNA chaperone 1)
- ASMTL (acetylserotonin O-methyltransferase like)
- AP2S1 (adaptor related protein complex 2 subunit sigma 1)
- KLHL21 (kelch like family member 21)
- TCP11L1 (t-complex 11 like 1)
- NKAPD1 (NKAP domain containing 1)
- EPHX2 (epoxide hydrolase 2)
- CEP83 (centrosomal protein 83)
- GNL2 (G protein nucleolar 2)
- APAF1 (apoptotic peptidase activating factor 1)
- APOE (apolipoprotein E)
- SDHB (succinate dehydrogenase complex iron sulfur subunit B)
- GYS1 (glycogen synthase 1)
- SGF29 (SAGA complex associated factor 29)
- HOMER2 (homer scaffold protein 2)
- PHGDH (phosphoglycerate dehydrogenase)

Down-regulated or lower (123):
- ABCC3 (ATP binding cassette subfamily C member 3)
- ACADL (acyl-CoA dehydrogenase long chain)
- ACOX1 (acyl-CoA oxidase 1)
- ADAM22 (ADAM metallopeptidase domain 22)
- ADARB1 (adenosine deaminase RNA specific B1)
- AGGF1 (angiogenic factor with G-patch and FHA domains 1)
- AJAP1 (adherens junctions associated protein 1)
- AKAP9 (A-kinase anchoring protein 9)
- ALAD (aminolevulinate dehydratase)
- ALDH18A1 (aldehyde dehydrogenase 18 family member A1)
- AMD1 (adenosylmethionine decarboxylase 1)
- AP1S2 (adaptor related protein complex 1 subunit sigma 2)
- APPBP2 (amyloid beta precursor protein binding protein 2)
- APRT (adenine phosphoribosyltransferase)
- ARAP3 (ArfGAP with RhoGAP domain, ankyrin repeat and PH domain 3)
- ARHGAP32 (Rho GTPase activating protein 32)
- ARHGAP33 (Rho GTPase activating protein 33)
- ARHGDIB (Rho GDP dissociation inhibitor beta)
- ARHGEF10 (Rho guanine nucleotide exchange factor 10)
- ARL1 (ARF like GTPase 1)
- ARMC8 (armadillo repeat containing 8)
- ATP13A1 (ATPase 13A1)
- ATP2B3 (ATPase plasma membrane Ca2+ transporting 3)
- ATP5MJ (ATP synthase membrane subunit j)
- ATP6V0A2 (ATPase H+ transporting V0 subunit a2)
- ATP6V1D (ATPase H+ transporting V1 subunit D)
- ATP7A (ATPase copper transporting alpha)
- ATP9A (ATPase phospholipid transporting 9A)
- AVEN (apoptosis and caspase activation inhibitor)
- BAD (BCL2 associated agonist of cell death)
- BCKDK (branched chain keto acid dehydrogenase kinase)
- BCL10 (BCL10 immune signaling adaptor)
- BEND5 (BEN domain containing 5)
- BIRC3 (baculoviral IAP repeat containing 3)
- BNIP3L (BCL2 interacting protein 3 like)
- BTN3A1 (butyrophilin subfamily 3 member A1)
- C2CD2 (C2 calcium dependent domain containing 2)
- CABIN1 (calcineurin binding protein 1)
- CALM3 (calmodulin 3)
- CAMLG (calcium modulating ligand)
- CASP10 (caspase 10)
- CCDC25 (coiled-coil domain containing 25)
- CCN2 (cellular communication network factor 2)
- CCNC (cyclin C)
- CD63 (CD63 molecule)
- CD7 (CD7 molecule)
- CD86 (CD86 molecule)
- CDK16 (cyclin dependent kinase 16)
- CEBPB (CCAAT enhancer binding protein beta)
- CIAO3 (cytosolic iron-sulfur assembly component 3)
- CLEC16A (C-type lectin domain containing 16A)
- COA1 (cytochrome c oxidase assembly factor 1)
- COX7A2 (cytochrome c oxidase subunit 7A2)
- COX7B (cytochrome c oxidase subunit 7B)
- CRB1 (crumbs cell polarity complex component 1)
- DAXX (death domain associated protein)
- DEGS1 (delta 4-desaturase, sphingolipid 1)
- DIO2 (iodothyronine deiodinase 2)
- DIPK2B (divergent protein kinase domain 2B)
- DLEC1 (DLEC1 cilia and flagella associated protein)
- DNAI2 (dynein axonemal intermediate chain 2)
- DUSP7 (dual specificity phosphatase 7)
- EID1 (EP300 interacting inhibitor of differentiation 1)
- ELAVL1 (ELAV like RNA binding protein 1)
- ERG28 (ergosterol biosynthesis 28 homolog)
- EXOC7 (exocyst complex component 7)
- FAM184A (family with sequence similarity 184 member A)
- FDPS (farnesyl diphosphate synthase)
- FERMT2 (FERM domain containing kindlin 2)
- FKBP1A (FKBP prolyl isomerase 1A)
- GABBR1 (gamma-aminobutyric acid type B receptor subunit 1)
- GABPB1-IT1 (GABPB1 intronic transcript)
- GABRG2 (gamma-aminobutyric acid type A receptor subunit gamma2)
- GABRR2 (gamma-aminobutyric acid type A receptor subunit rho2)
- GAD2 (glutamate decarboxylase 2)
- GFI1B (growth factor independent 1B transcriptional repressor)
- GK (glycerol kinase)
- GNAO1 (G protein subunit alpha o1)
- GP2 (glycoprotein 2)
- GPATCH3 (G-patch domain containing 3)
- GYG2 (glycogenin 2)
- H2AC8 (H2A clustered histone 8)
- H2BC5 (H2B clustered histone 5)
- HBB (hemoglobin subunit beta)
- HNRNPC (heterogeneous nuclear ribonucleoprotein C)
- IKBKE (inhibitor of nuclear factor kappa B kinase subunit epsilon)
- IL27RA (interleukin 27 receptor subunit alpha)
- IMPDH1 (inosine monophosphate dehydrogenase 1)
- IPO7 (importin 7)
- KHDRBS1 (KH RNA binding domain containing, signal transduction associated 1)
- LSR (lipolysis stimulated lipoprotein receptor)
- LYST (lysosomal trafficking regulator)
- MAPRE3 (microtubule associated protein RP/EB family member 3)
- MYL9 (myosin light chain 9)
- NOS2 (nitric oxide synthase 2)
- NPAS2 (neuronal PAS domain protein 2)
- NTRK2 (neurotrophic receptor tyrosine kinase 2)
- ODAD2 (outer dynein arm docking complex subunit 2)
- OGFOD3 (2-oxoglutarate and iron dependent oxygenase domain containing 3)
- OPLAH (5-oxoprolinase, ATP-hydrolysing)
- OXCT1 (3-oxoacid CoA-transferase 1)
- P2RY2 (purinergic receptor P2Y2)
- PHC1 (polyhomeotic homolog 1)
- PIP4K2B (phosphatidylinositol-5-phosphate 4-kinase type 2 beta)
- PMS2P3 (PMS1 homolog 2, mismatch repair system component pseudogene 3)
- PPFIBP2 (PPFIB scaffold protein 2)
- PPIA (peptidylprolyl isomerase A)
- PPP1R13B (protein phosphatase 1 regulatory subunit 13B)
- PRKACA (protein kinase cAMP-activated catalytic subunit alpha)
- PRR14 (proline rich 14)
- PTPRD (protein tyrosine phosphatase receptor type D)
- RETREG2 (reticulophagy regulator family member 2)
- SACK1E (scaffolding CK1 anchoring protein E)
- SNCA (synuclein alpha)
- STAT5B (signal transducer and activator of transcription 5B)
- TAF6 (TATA-box binding protein associated factor 6)
- TCF12 (transcription factor 12)
- TGM3 (transglutaminase 3)
- TIMM17B (translocase of inner mitochondrial membrane 17B)
- TJP1 (tight junction protein 1)
- WWOX (WW domain containing oxidoreductase)
- XYLB (xylulokinase)
- ZNF407 (zinc finger protein 407)
